Organism: Mus musculus
Source: Enrichr library SysMyo Muscle Gene Sets
Set type: genes differentially expressed in disease samples or models against controls
Resource: http://sys-myo.rhcloud.com/

Down-regulated or lower (132):
4930579G24Rik Abracl ADSS Akap12 Aldh6a1 Arl6ip6 Aspm BC023829 Blnk Bpnt2 Ccp110 Cdc6 Cdca7 Cdk6 Cited2 Clmp Col12a1 Cpm Ctnnal1 Dab2 Diaph2 Dipk2a Dmp1 Dynlt3 Elf1
Emb Emilin2 Enpp3 Epb41l4a Eps8 Erbin Ereg F2r F3 Fam76b Fbln1 Fcho2 Fmo1 Fnip1 Foxc1 Gas1 Gas2 Glul Gnai1 Gorab Gramd4 Gsta4 Gstm1 Gxylt2 H3f3b
Haspin Hmga2 Id1 Id2 Ifi202b Ift74 Igsf3 Il1rn Jun Kazald1 Kif21a Lancl2 Larp7 Lgr4 Lrrc8b Man1a2 Manea Mapre2 Ebf3 Marchf7 Matr3 Hgf Msh6 Myo5a Nefl
Nfib Nfkbia Nop58 Nucleolin Ogn Id3 Pde5a Pdzd8 Peg3 Plk4 Plpp3 Pnn Ppp4r3b Prkci Prkg2 Pwwp3b Raph1 Rasa1 Rfx7 Rgs2 Rock2 Samtor Secisbp2l Sfpq Sh3bgrl
Smc4 Smim15 Sp3 Srsf1 Srxn1 St3gal1 Steap1 Steap2 Sulf2 Tafa5 Tanc2 Tiam2 Tm9sf3 Tmem184c Tmem245 Tpr Trerf1 Tril Trim2 Tsc22d2 Tshz1 Uba6 Unc119 Unc5c Vps54
Vsig10 Wtap Zfc3h1 Zfhx3 Zfpm2 Zic1 Zyx

Set: MGS1090 Murine C2C12 myotube 96h diff v 0h diff GSE16992
Study: GSE16992
